# AB-64-ZX70_1uM

Organism: Homo sapiens
Source: Harmonizome dataset NIBR DRUG-seq U2OS MoA Box Gene Expression Profiles
Set type: drug perturbation
Association: gene-drug perturbation associations by differential expression of gene following drug perturbation
Measurement: gene expression by RNA-seq

Dose=1uM, Quinacrine, Secretory Phospholipase A2 (sPLA2) Inhibitors;Cytokine Production Inhibitors;NF-kappaB (NFKB) Activation Inhibitors;TP53 Expression Enhancers targeting PLA2G2A, PRNP, TP53, PLA2G2D (Novartis, 237)

Increased expression (17):
- RPS2 (ribosomal protein S2)
- FLII (FLII actin remodeling protein)
- MT1E (metallothionein 1E)
- ITM2C (integral membrane protein 2C)
- ATF4 (activating transcription factor 4)
- SERF2 (small EDRK-rich factor 2)
- PPP1R14B (protein phosphatase 1 regulatory inhibitor subunit 14B)
- MTHFD1 (methylenetetrahydrofolate dehydrogenase, cyclohydrolase and formyltetrahydrofolate synthetase 1)
- RPL29 (ribosomal protein L29)
- SH3BGRL3 (SH3 domain binding glutamate rich protein like 3)
- FTH1 (ferritin heavy chain 1)
- MT2A (metallothionein 2A)
- CLN6 (CLN6 transmembrane ER protein)
- SPCS1 (signal peptidase complex subunit 1)
- TMED3 (transmembrane p24 trafficking protein 3)
- FTL (ferritin light chain)
- RPL4 (ribosomal protein L4)

Decreased expression (24):
- RPS3 (ribosomal protein S3)
- ANAPC11 (anaphase promoting complex subunit 11)
- C12orf57 (chromosome 12 open reading frame 57)
- COX8A (cytochrome c oxidase subunit 8A)
- RPS5 (ribosomal protein S5)
- ATOX1 (antioxidant 1 copper chaperone)
- HDGFL2 (HDGF like 2)
- MYL6 (myosin light chain 6)
- C19orf81 (chromosome 19 open reading frame 81)
- CCDC167 (coiled-coil domain containing 167)
- UBB (ubiquitin B)
- VPS28 (VPS28 subunit of ESCRT-I)
- RPS4X (ribosomal protein S4 X-linked)
- RPS28 (ribosomal protein S28)
- RBP1 (retinol binding protein 1)
- PHPT1 (phosphohistidine phosphatase 1)
- DHRS2 (dehydrogenase/reductase 2)
- LSM7 (LSM7 homolog, U6 small nuclear RNA and mRNA degradation associated)
- NDUFA11 (NADH:ubiquinone oxidoreductase subunit A11)
- LAMTOR4 (late endosomal/lysosomal adaptor, MAPK and MTOR activator 4)
- RPL18 (ribosomal protein L18)
- RPS29 (ribosomal protein S29)
- CLTA (clathrin light chain A)
- LGALS1 (galectin 1)

Link: https://pubchem.ncbi.nlm.nih.gov/compound/237
